# Sorted proportion hazard cox ratios, PMC6679006 (Table1)

Organism: Homo sapiens
Source: Enrichr library Table Mining of CRISPR Studies
Set type: hits from tables of published CRISPR screens

Genes (15):
DNAJB5, RANGRF, RNF167, INPP5K, NPR1, SLC25A11, SORBS3, DPM3, AP5S1, VAMP2, SEMA6C, USP22, CERK, GBA2, SLC25A44

Study: PMC6679006
